Differetially Expressed Htr U2Os GSE125024 1
Homo sapiens, Enrichr library RNAseq Automatic GEO Signatures Human

Study: GSE125024
Set type: genes differentially expressed between conditions of a GEO RNA-seq study

Up-regulated or higher (250):
KCTD12, CCDC85A, NEFM, A4GALT, NTNG2, CXCL14, TTYH1, SDC1, TEP1, NDRG1, EMP1, TPPP, SOX4, SLCO2A1, SPTBN5, H2BC21, CTSB, ITGB3, MYCN, TBX3, KIFC2, BMP7, ZNF362, KCNK10, SLC16A2,
FZD7, H2AC18, ID4, KLF2, TMEM250, H2AC19, DRAXIN, UNC5B, RP11-1212A22.1, IRX4, IL2RB, CKMT1B, KRT17, OLFM1, KLK6, VWA5B2, ZHX2, PPP2R3B, COL5A1, RBFOX3, PARM1, LORICRIN, CX3CL1, CACNA2D2, CRACDL,
EXTL3, CDC42BPG, IL17D, HEPH, RASAL1, PTPRU, P3H3, CLU, CPE, HES1, KRT16, MACROH2A2, SPATA20, ZNF469, HCN2, MYO15B, NKD1, SMOX, ITGB2, PTK2B, PDGFA, NELL1, PKD1P5, ITGB4, FGFR1,
ADCY5, SLC8A2, RTN1, MFHAS1, DCHS1, GTPBP6, CUX2, FZD1, CHST14, PLEKHG4B, KRT75, PDZD4, ECM1, NES, FOXF2, PARP10, SOSTDC1, TNC, GALNT9, EGFL7, TNFRSF14, PEAR1, PITPNM3, EBF4, EMX1,
COL8A1, DTX1, EPN3, ATP2A3, H4C14, NEFL, PTGFRN, SOBP, IGF2, EMID1, SFRP1, CRHR1, PDGFB, FOXC1, MMP2, SARAF, DISP2, GUCY1A2, INTS9, TRIML2, HFE, RABL6, LEPROTL1, PGBD5, FAM20C,
BEGAIN, GSN, TRIM35, ELP3, KNDC1, CRLF1, RAB11FIP4, ZNF853, SLC12A7, EFCC1, NPTXR, LEF1, SYTL1, C1R, PRSS33, H2BC12, MYL2, FGD5, VGF, NPFFR1, LMCD1, ZNF703, NOS1, ACOT2, GAA,
ACAN, B3GAT1, SOX2, TMEM151B, SLC25A48, DMKN, IGFBP6, H2AC6, PRAG1, METRN, TENM4, ARNT2, CELSR3, RIPK4, CCND2, CYS1, PGAP6, PHLDA1, EGR1, COL18A1, NEDD9, PTP4A3, SLC7A8, KHDRBS3, SBK1,
JPH3, MN1, GATA5, KRT6B, SLC30A3, KIF13B, CACNA1A, ARL4C, UNC5C, ISLR, ADGRB1, SLIT3, NOTUM, PHPT1, FIBCD1, ADAMTS14, SERPINA1, COLEC12, CYP4V2, NOTCH1, HSD17B3, CRYGS, LINGO1, SDK2, PRDM16,
NSG1, SOX9, ASTN2, SLC22A17, FXYD6, ADGRA2, ABCB9, RNF217, SLC9A3, PTN, MMP7, SGK1, KIF26A, ONECUT3, H1-2, ITPKA, TMEM179, RDH13, CAMK2N1, ENOSF1, NACC2, XYLT1, TMEM141, KRT6A, DIPK1B,
GAREM2, PAQR4, ZNF395, BPIFB4, H4C9, FAM234A, ANXA10, GPR153, AL513122.2, PRNP, TP73, TAFA5, GPNMB, ASH2L, CAMSAP3, MIA, SCARA3, COL4A1, TNFSF12, JAG1, SBSN, MANEAL, TBC1D2, PHF21B, KRT14

Down-regulated or lower (250):
SFMBT2, USP49, ICAM1, PCDHB2, NLRP2, RPL7L1, TNF, SLC29A1, GIMAP5, NFATC4, ENG, KCTD20, BRPF3, COL4A4, SH2D4B, CT47A12, HEXB, COL16A1, ZNF98, ZNF705D, GHITM, PKHD1L1, OLR1, ARHGAP39, VCX3A,
CFAP298, CLDN10, MED20, SCML2P1, PCDHB6, MAGEA2, CHORDC1, DNAJB6, CRABP2, PAGE1, GTSF1, KRT17P8, TENM1, MYC, POLR1C, ANKS1A, GAGE2E, HLA-DPB1, MAOA, GAGE12H, WAPL, CILP2, TBC1D22B, AP000593.5, RND3,
NALF2, ATP6V0A1, RFPL4A, MPP7, IGFN1, SNRPC, DAAM2, SNRPE, P2RY2, MED9, PNMA5, CCL2, SOD1, RP11-10O17.1, CLDN1, TNFRSF8, PASD1, OR51B5, SPANXB1, BCR, XPO5, TGFB2, TRIM29, GAGE12J, CDA,
FKBP5, F2R, S100A4, ZSCAN12P1, INPP4B, LUM, MXRA8, DNAJA4, UAP1, GAGE12G, OR7E19P, SRPK1, TNNC1, PPIL1, MAGEC2, PAGE2B, MIS18A, DNAH3, CCBE1, BLTP3A, CMTR1, SSX2, CITED2, PLEKHA7, STK38,
PPP1CC, RP11-299H22.3, MAGEA10, TAF11, AURKC, DDR2, MAGEA2B, HOXD10, PAGE5, RP11-402P6.15, PGRMC1, TACC2, PNPLA7, ZNF300, ANO2, CCNH, CHST15, PHETA2, IL32, RP11-402P6.9, TPM1, TNNT2, UGT3A2, MEIKIN, PPAT,
BTF3, EPRS1, ATP5PO, SLC6A6, ATOH8, SLC1A3, AF277315.13, ADD2, PI3, TKTL1, RASGEF1A, CLEC2L, RP11-822E23.6, BTBD9, VPS4B, CCT8, CTSF, MAPK14, GAGE2A, GLO1, GAGE12F, KCNH2, IL7R, HCN4, REXO2,
TGM2, RPS23, UBXN7, C6orf89, GAGE13, CLNS1A, GSTM1, SHOC1, CDC123, BIRC3, VEGFA, RARRES2, GLB1L3, DYSF, FAM107B, GAGE12D, FAM131A, HEYL, LBR, NLN, PXMP4, MMP9, CTAG2, PLAC8, SPECC1,
PCDHGB4, NFYA, ZNF404, LAYN, CAVIN2, GPAM, DNAJC1, FAT3, LY6K, TMEM167A, NLRP1, SIGIRR, RP11-347H15.5, MAG, TAGLN, FBXO2, TIMM17A, SERPINB7, AC009133.22, EDIL3, CRIM1, VCX3B, SSX2B, ZNF114, CNN1,
TBX1, PALM3, ATF3, F2RL2, EIF2S2, ZNF542P, HSP90AB1, BYSL, SAA1, OPTN, CXCL8, CCL5, TUBA4A, TDRD9, GAGE1, RABGGTB, RNF8, IFRD1, RND2, CPA4, PCDHB17P, HSPB2-C11orf52, GLUL, NCBP2, GPX3,
DPPA2, TOMM6, TXNRD1, RHOXF2, EMILIN1, TMEM265, LHX2, HSPB2, MAP1A, TEAD3, CDKN2B, SNCG, GALM, TFCP2, SLC7A10, GAGE12C, KIF5A, HOXD11, MAGEC1, TRARG1, POLR3G, NOS3, ADAMTSL1, ALX4, CFB
